Decreased syncytium formation in A549-ACE2-Cas9-GFP1–10, SARS-CoV-2 Spike
Homo sapiens, BioGRID ORCS

A whole-genome CRISPR screen was performed to identify host-factors that enhance SARS-CoV-2 Spike-induced syncytium formation. Knockout of the top gene hits in A549-ACE2 receiver cells (A549-ACE2-SpCas9-GFP1-10 cells) inhibited syncytium formation when mixed with the WT spike-expressing sender cells (293T-spike-GFP11-P2A-mCherry cells).

Cells: A549-ACE2-Cas9-GFP1–10 (Lung Adenocarcinoma Cell Line)
Setup: SARS-CoV-2 Spike exposure (293T-spike-GFP11-P2A-mCherry cells), 7 Days, SARS-CoV-2 Spike
Phenotype: syncytium formation
Library: MinLibCas9 (CRISPRn, knockout, Cas9)
Format: Pool, phenotype screen
Genes scored: 18758
Analysis: MaGeCK
Hit criterion: Score.1 (RRA rank) > 4.0
Study: Chan CWF (2023), PMID 37996617

Hits (9):
- PDCD10 (programmed cell death 10): RRA rank 8.06
- CAB39 (calcium binding protein 39): RRA rank 7.53
- AP2M1 (adaptor related protein complex 2 subunit mu 1): RRA rank 5.63
- ACE2 (angiotensin converting enzyme 2): RRA rank 4.77
- PTEN (phosphatase and tensin homolog): RRA rank 4.66
- RNF2 (ring finger protein 2): RRA rank 4.18
- FCHO2 (FCH and mu domain containing endocytic adaptor 2): RRA rank 4.06
- GBP6 (guanylate binding protein family member 6): RRA rank 4.03
- VWA3B (von Willebrand factor A domain containing 3B): RRA rank 4.01
